Set: Alterations Brown Cold Exposure GSE119452 1
Species: Mus musculus
Database: Enrichr library RNAseq Automatic GEO Signatures Mouse
Study: GSE119452
Set type: genes differentially expressed between conditions of a GEO RNA-seq study

Up-regulated or higher (250):
5031439G07Rik, Abcd3, Abhd17c, Abi3, Acot1, Acot6, Acot8, Adam17, Adat2, Adcy3, Ado, Adtrp, Akirin1, Akr1b8, Apmap, Arfgef2, Arhgef12, Arhgef33, Armc1, Arpp19, Atf5, Atf6, Atg4d, Atp2a2, Atp6v0a2,
Bkgd, Bpnt2, Bsg, Cacul1, Calr, Calu, Cars2, Ccdc92, Cerk, Cgrrf1, Cib2, Clec16a, Cln5, Clptm1, Cmtr2, Col4a2, Comtd1, Cox10, Ctla2a, Ctsz, Cux1, Ddx39a, Dhh, Dhrs9, Diaph1,
Dlg1, Dnajc11, Dock8, Dynll2, Dysf, Eef1e1, Efr3a, Ei24, Eif3j1, Eloc, Elovl3, Elovl4, Eng, Esrra, Esrrb, Etv6, Fabp3, Fam181b, Fastkd2, Fblim1, Fgf9, Frrs1, Ftl1, Gab2, Gars1,
Gas2l1, Gde1, Gfm1, Gk, Cycs, Gm17067, Gm43841, Gmpr, Gmps, Gns, Got1, Gpam, Gpatch4, Grsf1, Gys2, H13, Hacd2, Hif1a, Hk1, Hmox2, Hopx, Hoxc4, Hpdl, Hspa4, Igfbp3,
Ilrun, Kcmf1, Khdrbs3, Kpna1, Kras, Lamb3, Lamp1, Leo1, Leprotl1, Lman2, Loxl1, Lpgat1, Lpl, Lrfn3, Lrrc8b, Lrrc8d, Macf1, Manf, Mapre3, Megf9, Mlycd, Mob1b, Mpzl3, Mrpl20, Mrpl46,
Mrpl47, Mrto4, Msantd3, Mtpap, Mtrnr2l7, Myo1c, Naa20, Ndrg3, Ndufaf4, Nek9, Nme1, Nnmt, Npr3, Nptn, Nudt19, Nutf2, Nutf2-ps1, Odc1, Oplah, Otub1, Otub2, Otud6b, Oxct2b, Pank1, Pcdh1,
Pcsk6, Pde7b, Pdgfb, Pdss1, Pecam1, Perm1, Pgk1, Pgs1, Phospho1, Pigr, Pimreg, Pitpna, Pitx3, Pla2g12a, Pld6, Podxl, Ppif, Ppil1, Ppp4r1, Ppp5c, Prdx6, Prelid3b, Prmt3, Ptger1, Rabl3,
Ralgapb, Ran, Rapgef4, Rbm28, Rexo2, Rflnb, Rhod, Rundc3a, Sar1b, Saraf, Sat1, Scand1, Scarb2, Selenoi, Sgk2, Sh2d7, Sh3bgrl2, Slc12a2, Slc25a17, Slc25a34, Slc25a39, Slc29a4, Slc3a2, Slc60a2-ps2, Slc6a6,
Spred1, Spred2, Srebf2, Srxn1, St3gal5, St7l, Szrd1, Tagln, Tagln2, Tatdn2, Tbc1d20, Tcl1, Tectb, Them4, Thoc6, Timm22, Timm8a1, Timm8b, Tinagl1, Tlnrd1, Tmed2, Tmed5, Tmem171, Tmem208, Tmem37,
Tmem41a, Tmem82, Tmod3, Tmx4, Tnfrsf12a, Tpcn2, Tpm4, Trp53inp2, Ttc39b, Tuba1c, Tuba4a, Tubb4b, Txnrd1, Ube3c, Ubiad1, Ucp1, Unc119b, Upp1, Usp10, Utp14b, Washc5, Yars1, Zdhhc5, Zfp106, Zmpste24

Down-regulated or lower (250):
9430015G10Rik, Abca2, Abtb1, Acad12, Acss2, Adam22, Adh1, Adi1, Agmo, Ampd2, Ankef1, Ano1, Aox1, Ap5z1, Apol6, Arhgap32, Arhgef1, Arhgef40, Art3, Atp11c, B330016D10Rik, Bbs2, BC029214, Blvrb, Btc,
Cage1, Calcoco1, Calr3, Carf, Cavin1, Cbr1, Cbx7, Ccdc62, Ccdc77, Cdh23, Cdk2, Cdkn2d, Celsr2, Cep250, Cfap96, Chdh, Chrnb2, Clec2d, Clmn, Cntrob, Col23a1, Col6a6, Cpap, Cpeb1, Cryl1,
Cspg5, Ctdsp2, Ctf1, Ctso, Cul7, Cyria, D2hgdh, Ddb2, Dffb, Dgkd, Dll4, Dock7, Dock9, Ecm2, Ehmt2, Eif4ebp1, Ephb1, Epn2, Erbb4, Exd1, Fam193b, Fbxl20, Fcho2, Fdft1, Fer1l6,
Fgfr2, Fgfrl1, Fmo5, Frat1, Gcsh, Glod4, Glt8d1, Gm15387, Gm21981, Gm5798, Gng7, Grik5, Gstt2, Haus3, Hcar1, Ppox, Hebp1, Hmgb1, Hnmt, Ift172, Ift46, Impdh1, Inca1, Inpp5k, Iqce,
Irs3, Isoc1, Itih5, Itpka, Ivns1abp, Jam2, Katnal2, Kcns3, Kctd21, Kdsr, Khk, Khnyn, Kifc2, Klhl17, Klhl2, Ldb1, Letm2, Lgals12, Lhpp, Lrrc15, Lrrc45, Lsm10, Magee1, Mapk1ip1, Mcph1,
Mipol1, Mknk2, Mllt6, Morn1, Mr1, Msh6, Mtmr14, Mturn, Mxi1, Mzf1, Naga, Ncapd3, Nrbp2, Ntrk3, Nudt16l1, Nudt18, Numa1, Nupr1, Odf2, Odf2l, Ophn1, Oscp1, Osgep, P2rx3, Pag1,
Pard3b, Parn, Parp10, Pced1a, Pcmtd2, Pdcd4, Peli3, Per3, Phf1, Phka2, Pid1, Plgrkt, Plxna3, Pnkd, Pnpla6, Pold4, Poli, Polr3gl, Pou6f1, Prkn, Prr12, Psd, Pth1r, Ptpn14, Pygb,
Pygo1, Rab3d, Rab6b, Rad51d, Rad9b, Rdm1, Rexo5, Rgma, Ripor3, Rnaseh2a, Rnf181, Rnf182, Rtf2, Rufy4, Sardh, Sctr, Sema5a, Setd4, Sap130, Sfi1, Sh3gl3, Sh3glb2, Shprh, Sin3a, Six5,
Slc12a9, Slc16a7, Slc28a2, Sat2, Slc44a3, Slc50a1, Slx1b, Smarcc1, Smo, Snhg11, Sox5, Ssh3, Strip2, Sulf2, Syne3, Sytl1, Tap2, TAZ, Tcta, Tead3, Tfcp2, Tgtp1, Tk2, Tmem141, Tmem178b,
Tmem179, Tmt1a, Tmtc4, Trarg1, Trp53i11, Trrap, Tspyl2, Ube2h, Unc119, Usp11, Uvssa, Vmac, Vsig10l, Wdr48, Xrcc1, Ypel3, Zc3h7b, Zfp2, Zfp354b, Zfp367, Zfp658, Zfp974, Zkscan17, Zmat1, Zmym3
